Gene list: Mbnl2 Binding Sites In Hippocampus From Myotonic Dystrophy 2 Patients Vs Healthy Controls GSE68890
Species: Mus musculus
Database: Enrichr library HDSigDB Mouse 2021
Study: GSE68890
Set type: gene signatures collected for Huntington's disease research
Resource: https://www.hdinhd.org/

Genes (85):
- Agt (angiotensinogen)
- Akap7 (A kinase anchor protein 7)
- Aldoc (aldolase C, fructose-bisphosphate)
- Als2 (alsin Rho guanine nucleotide exchange factor)
- Aqp3 (aquaporin 3)
- Arl15 (ADP-ribosylation factor-like 15)
- Ascc3 (activating signal cointegrator 1 complex subunit 3)
- Atg10 (autophagy related 10)
- Atp6v1h (ATPase, H+ transporting, lysosomal V1 subunit H)
- Capzb (capping actin protein of muscle Z-line subunit beta)
- Cct8 (chaperonin containing TCP1 subunit 8)
- Cd44 (CD44 antigen)
- Clec2f (C-type lectin domain family 2, member f)
- Clstn2 (calsyntenin 2)
- Coprs (coordinator of PRMT5, differentiation stimulator)
- Cops2 (COP9 signalosome subunit 2)
- Cspp1 (centrosome and spindle pole associated protein 1)
- Cxcl12 (C-X-C motif chemokine ligand 12)
- Dmwd (dystrophia myotonica-containing WD repeat motif)
- Dnajb6 (DnaJ heat shock protein family (Hsp40) member B6)
- Dusp6 (dual specificity phosphatase 6)
- Elfn1 (leucine rich repeat and fibronectin type III, extracellular 1)
- Elmo1 (engulfment and cell motility 1)
- Epha7 (Eph receptor A7)
- Gabra3 (gamma-aminobutyric acid type A receptor subunit alpha 3)
- Gfm2 (G elongation factor, mitochondrial 2)
- Hdgfl1 (HDGF like 1)
- Hif3a (hypoxia inducible factor 3, alpha subunit)
- Hnrnph2 (heterogeneous nuclear ribonucleoprotein H2)
- Irf2bp1 (interferon regulatory factor 2 binding protein 1)
- Kcnd3 (potassium voltage-gated channel, Shal-related family, member 3)
- Kcnip2 (Kv channel-interacting protein 2)
- Kcnip4 (Kv channel interacting protein 4)
- Kcnk1 (potassium channel, subfamily K, member 1)
- Lrrn1 (leucine rich repeat protein 1, neuronal)
- Lsm4 (LSM4 homolog, U6 small nuclear RNA and mRNA degradation associated)
- Map3k4 (mitogen-activated protein kinase kinase kinase 4)
- Mcf2 (mcf.2 transforming sequence)
- Mecom (MDS1 and EVI1 complex locus)
- Mical2 (microtubule associated monooxygenase, calponin and LIM domain containing 2)
- Micu2 (mitochondrial calcium uptake 2)
- Mylk (myosin, light polypeptide kinase)
- Nlrc5 (NLR family, CARD domain containing 5)
- Nr2f6 (nuclear receptor subfamily 2, group F, member 6)
- Ogfod3 (2-oxoglutarate and iron-dependent oxygenase domain containing 3)
- Ogfrl1 (opioid growth factor receptor-like 1)
- Otud6b (OTU domain containing 6B)
- P2rx7 (purinergic receptor P2X, ligand-gated ion channel, 7)
- Pam (peptidylglycine alpha-amidating monooxygenase)
- Pax6 (paired box 6)
- Pcdh8 (protocadherin 8)
- Pcyox1 (prenylcysteine oxidase 1)
- Pdcd6 (programmed cell death 6)
- Peg3 (paternally expressed 3)
- Polr2a (polymerase (RNA) II (DNA directed) polypeptide A)
- Prkcg (protein kinase C, gamma)
- Psat1 (phosphoserine aminotransferase 1)
- Pstpip1 (proline-serine-threonine phosphatase-interacting protein 1)
- Pygo2 (pygopus 2)
- Rad1 (RAD1 checkpoint DNA exonuclease)
- Rbx1 (ring-box 1)
- Rcor1 (REST corepressor 1)
- Rft1 (RFT1 homolog)
- Rpl5 (ribosomal protein L5)
- Rps6ka6 (ribosomal protein S6 kinase A6)
- Sec22b (SEC22 homolog B, vesicle trafficking protein)
- Septin10 (septin 10)
- Slc25a27 (solute carrier family 25, member 27)
- Slc30a7 (solute carrier family 30 (zinc transporter), member 7)
- Smarca1 (SNF2 related chromatin remodeling ATPase 1)
- Sos2 (SOS Ras/Rho guanine nucleotide exchange factor 2)
- Sv2a (synaptic vesicle glycoprotein 2a)
- Syt16 (synaptotagmin XVI)
- Tbc1d32 (TBC1 domain family, member 32)
- Tc2n (tandem C2 domains, nuclear)
- Tiam1 (T cell lymphoma invasion and metastasis 1)
- Tmcc2 (transmembrane and coiled-coil domains 2)
- Trex1 (three prime repair exonuclease 1)
- Trim59 (tripartite motif-containing 59)
- Tsg101 (tumor susceptibility gene 101)
- Ube2r2 (ubiquitin-conjugating enzyme E2R 2)
- Ubr7 (ubiquitin protein ligase E3 component n-recognin 7 (putative))
- Unc79 (unc-79 homolog)
- Vps26b (VPS26 retromer complex component B)
- Xrcc5 (X-ray repair complementing 5)
